# LJP007 HCC515 24H-dacomitinib-0.37

Organism: Homo sapiens
Source: Enrichr library LINCS L1000 Chem Pert
Set type: genes differentially expressed after treatment with a drug or compound
Resource: https://clue.io/

Up-regulated or higher (67):
IL6ST, TSPAN12, DDX17, TSC22D1, COL6A3, LBH, NEBL, NNMT, MBNL2, FXYD2, SH3YL1, CA12, TEX10, CPD, SEL1L3, AGR2, UGDH, NDRG1, CAPN1, SLC1A1, UBE3B, CDH1, HOXC6, MVP, SELENOP,
FRS2, CEBPD, AKR1C2, PAPSS2, PSMB8, MAP7, CD46, KRT19, H2AC6, FGFR4, SYNE2, NEAT1, PDZK1, DAB2, GPX3, C1QA, EFNA1, MFAP3L, H2BC5, DNAJC12, TSPAN13, RAB13, HMOX1, ATP9A, CARMIL1,
IFITM1, CPNE3, FTH1, CTSD, TFF1, SLC39A8, IRX5, RARRES1, VAT1, S100A14, MUC1, MID1, CHGB, FXYD3, MTSS1, CLIC4, SCNN1A

Down-regulated or lower (70):
ATP6V0E2, CCDC86, CD74, CDC42, CEP170, CFH, CHST2, CLC, CLEC2B, COL4A5, COL4A6, CSF2RB, CST3, CXCL14, DKK1, DPYD, EFEMP1, EIF5A, EMP3, ENC1, EREG, ETV1, ETV5, EZH2, FGL2,
FKBP11, FOSL1, GPATCH8, HLA-DRB1, HOPX, HPGD, IER3, IGLL1, IPO13, KCTD12, KLK11, KLK6, LMO4, LTF, MELK, MYBL1, NIBAN1, NT5E, PDLIM1, PHLDA1, PHLDA2, PLAT, PLBD1, PRAME, RAD51C,
RBP1, RRM2, S100A12, S100A7, SEMA3C, SERPINE2, SFRP1, SLC16A1, SLC16A3, SMCHD1, SOX9, SPRR1B, STEAP1, SYNM, TSNAX, TYRP1, UBE2E3, UPP1, YKT6, ZWINT
